ID1 (DataSet_01_117)
Homo sapiens, KnockTF

Method: differential expression after knockdown or knockout of a transcription factor or cofactor; direction is not given

Most changed genes, in the source's order (500):
BST2 IFI44L LOC100129620 TMEM71 SYNPR ZBED2 IFI27 CLUL1 PTX3 CMPK2 PDE6H XAF1 CHSY3 LYZL1 IFITM1 HCP5 RSAD2 VNN2 GBP1 ENKUR MX1 IFI44 MMP20 PPBP CXCL11
CA5A DDX43 OLR1 LRP2BP INSM1 CAPSL LAMP3 CSF3 RTP4 MEP1A TAFA2 ZNF662 CCDC83 CHRM5 HP ISLR CAGE1 IFI16 DOCK3 IFIT2 LHFPL3 IFIT3 CFAP47 ZNF804A RPA4
MAGEA11 TLX3 S100Z TMEM200A PDHA2 EPHX3 TSLP SHISA9 IFIH1 CXCL6 ZCWPW2 IFIT1 CYP2J2 VSTM1 DEFB132 LOC283038 GBP3 UGT1A1 CACNA2D3 FOXS1 LRRC2 IL22RA2 GHRH RASGRP3 PLA1A
PDZD9 GNGT1 USP29 KCNK12 PCDHA2 LRRC32 DPY19L2P3 SOST NPY1R NHLH2 C1R CPAMD8 PVALB IL4I1 POU5F2 EPSTI1 MYO18B ANKRD1 UGT2B4 IRGM GNMT MYOZ1 GOLGA6L6 SPG7 POM121L9P
AOX1 SYT2 INSYN2A FUT7 TLR3 GHR SFTA1P SERPINB4 CXCL13 C1S CFB ZEB2 VNN1 ECM2 VIP NOD2 PIK3AP1 DNAAF8 FOXJ1 KBTBD12 OXGR1 HK2 LOC100130331 PCSK1 SPATC1
SDR9C7 LRRC55 GABRA3 CHST2 MX2 PLEKHA4 LOC145845 GIMAP7 TMEM270 ATP12A SERPINB7 SPMIP2 DDX19B UBE2L6 KCNJ2 ODAPH SPATA22 ABCA12 LDB2 PKD1L1 FBXO39 SAG UGT2B17 CNGA4 ISG15
KIRREL3 ASB2 LOC100129935 CD200 SHISA6 ZNF702P MMP13 FXYD1 CBLN1 CYP4F2 CH25H ERMN HSH2D PI3 CEMP1 SLC27A6 ARHGDIB CCL5 SAMD9 GPR87 CXCR2 TSPYL6 FES LINC02877 TXLNB
PPP1R1A SAMD9L SCARF2 C4BPB FYB2 FIGLA SHISA2 ORM1 LRRTM1 MRGPRX2 GLRA1 SLC16A9 IP6K3 LOC340357 CCN2 SLC30A3 DLEU7 SLC5A12 NPTX2 CD69 KHDC1L PLA2G2E ESM1 ELOA2 ZNF713
B4GALNT2 CDHR1 GBP5 FGF23 OXCT1 NKX2-3 ZNF646 LRP1B THBD S100G GUCY1B2 TNFSF10 MYOG RBMXL2 ACTL8 SPI1 MACC1 NLGN4X FBLN5 LANCL3 TXK TNFAIP6 COL13A1 HYAL4 LOC100288123
CR1L COL17A1 CASP1 SERPINA3 TIGD3 ITGAD APOL3 TIFAB FGF12 RDH16 CELA1 FAM24A CFAP57 AGAP2 DNASE1L2 CCL20 HLA-B SMC1B IFITM3 CCDC122 SLC39A12 SERPING1 BLNK SCUBE1 PARP9
ADGRL4 FBXL9P ZMAT4 LYPD3 NUDT9P1 IL6 MACF1 FGF16 TDRD6 BMP2 DUSP26 GPR25 SNAI1 TLR9 MAP4K2 CCL24 CXorf65 KIAA0087 LINC02870 DEFB1 KIF21B NPAS1 CT62 GPR84 BASP1-AS1
IRF7 CCDC24 PCDHGB7 CIMIP1 NYNRIN HSD11B1 INHBA CCDC102B DEFB108B NLRP6 DUOXA1 LOC285419 UTS2 HMCN1 PDZK1IP1 ADRB2 GIMAP2 EPYC PRSS12 ACVRL1 CACNA1S DRC12 NGF SLC13A1 ISM1
CASQ2 RNASE3 SLC38A4 VWA5B1 C3AR1 KCNU1 MYL1 NLRP7 TMEM130 PRAM1 PRTN3 TNFSF13B SLC6A9 NNMT LHFPL5 LILRA6 ELAPOR1 SLC1A3 CFAP90 ADAM28 S100A1 MAMDC2 H2BC13 PLAAT4 ADH1C
IQCF5 CA14 LAYN ABCC6P1 KRTAP3-3 IFI35 LIPG ITGB7 CYP4X1 UBASH3A LIN28A TMEM175 MAN1A1 SIAH3 MOGAT3 LENEP IFI6 C1orf210 CSF1 CCL4 OR2F1 GPHA2 IFNGR1 PRSS50 AICDA
TCN1 CD274 NTN3 ARSI HHIP HLA-G CSTA TNFAIP3 JAM2 VPREB1 PCDHA10 RFPL1 CCL21 HGC6.3 PSMB9 FYN NKD1 GREB1 LCN2 RRN3P2 MYH3 TMCC3 CARNS1 LRFN5 CAPZA3
DIRAS1 RRAD DEFA4 SORBS2 DDO NLRC5 LCTL ASB16 TNFRSF9 GGT6 IGSF5 HFM1 TAGLN LOC253573 ABCA6 CD14 ANXA10 EGFEM1P MMP12 TNFRSF14 HDAC9 KRTAP4-11 ARC BATF2 BCAR4
SLC46A2 VWDE DKKL1 SLCO4C1 KRT35 PBX4 CRISP2 GYS2 TAP1 WNT1 MAT1A LOC339568 KLK11 RHD GDF10 WDR88 ZNF132 ENTREP2 DENND2A ATXN8OS CRYAB CDH5 GZMH GPR88 LOC148696
RXFP3 PPM1K PTH2R PROK2 SULF2 ADAMTS16 CCDC54 CDH13 DNAJB7 SERPINB5 EHF IL11 FAM167B PTPRR CXCL10 SP110 TEKT3 MYL11 PLEKHO1 SH2D1B HLA-F FAM170B LOC145837 PACRG RASGRP1
PRKCD KCND1 PRLHR IL17RE TCF24 SLPI PI16 C11orf65 VEPH1 RBP3 MIOX TFF2 ENTPD3 DEUP1 NFE2L3 C22orf15 DEFB122 ZNF83 TMEM140 LDHAL6B SHISA3 OLIG3 LRRN1 ANOS1 RAPGEF4
NUPR1 ERAP2 CD101 NEURL3 PLAU RPL3L DAB1 DMKN ENAM CCL26 MMP3 HBD CRYGC ZNF385B CDC50B C8B GADL1 ANKAR CCL2 TMEM59L MC3R LHFPL6 MSI1 LOC145474 TLR4
